Qpcr primers, PMC5589819 (Table1)
Homo sapiens, Enrichr library Table Mining of CRISPR Studies

Study: PMC5589819
Set type: hits from tables of published CRISPR screens

Genes (9):
- BHLHA15 (basic helix-loop-helix family member a15)
- GAPDH (glyceraldehyde-3-phosphate dehydrogenase)
- HES1 (hes family bHLH transcription factor 1)
- ISL1 (ISL LIM homeobox 1)
- NKX6-1 (NK6 homeobox 1)
- ONECUT1 (one cut homeobox 1)
- PAX6 (paired box 6)
- PDX1 (pancreatic and duodenal homeobox 1)
- PRSS1 (serine protease 1)
